Gene list: BRD-K39503511_MK-0591_SW948_6.0_h_80.0_um
Species: Homo sapiens
Database: Harmonizome dataset LINCS L1000 CMAP Signatures of Differentially Expressed Genes for Small Molecules
Set type: small molecule perturbation
Association: gene-small molecule associations by differential expression of gene following small molecule perturbation
Measurement: gene expression by L1000 assay

Increased expression (64):
- 1060P11.3
- ABHD4 (abhydrolase domain containing 4, N-acyl phospholipase B)
- ADD3 (adducin 3)
- ADIRF (adipogenesis regulatory factor)
- AKR1B10 (aldo-keto reductase family 1 member B10)
- AKR1C1 (aldo-keto reductase family 1 member C1)
- AKR1C2 (aldo-keto reductase family 1 member C2)
- AKR1C3 (aldo-keto reductase family 1 member C3)
- ALDH3A1 (aldehyde dehydrogenase 3 family member A1)
- ALDH3A2 (aldehyde dehydrogenase 3 family member A2)
- ANXA3 (annexin A3)
- ARHGEF2 (Rho/Rac guanine nucleotide exchange factor 2)
- ARL4C (ARF like GTPase 4C)
- ASNS (asparagine synthetase (glutamine-hydrolyzing))
- ATF3 (activating transcription factor 3)
- CD24 (CD24 molecule)
- CEACAM6 (CEA cell adhesion molecule 6)
- CFD (complement factor D)
- CHAC1 (ChaC glutathione specific gamma-glutamylcyclotransferase 1)
- CIDEC (cell death inducing DFFA like effector c)
- CSTA (cystatin A)
- CXCL8 (C-X-C motif chemokine ligand 8)
- CYP1B1 (cytochrome P450 family 1 subfamily B member 1)
- DDIT3 (DNA damage inducible transcript 3)
- DDIT4 (DNA damage inducible transcript 4)
- DKK1 (dickkopf Wnt signaling pathway inhibitor 1)
- FADS1 (fatty acid desaturase 1)
- FKBP14 (FKBP prolyl isomerase 14)
- FOLR1 (folate receptor alpha)
- GFPT1 (glutamine--fructose-6-phosphate transaminase 1)
- HERPUD1 (homocysteine inducible ER protein with ubiquitin like domain 1)
- HMGCS1 (3-hydroxy-3-methylglutaryl-CoA synthase 1)
- HMOX1 (heme oxygenase 1)
- IGFBP3 (insulin like growth factor binding protein 3)
- INSIG1 (insulin induced gene 1)
- KRT6B (keratin 6B)
- LOX (lysyl oxidase)
- LPAR1 (lysophosphatidic acid receptor 1)
- NEAT1 (nuclear paraspeckle assembly transcript 1)
- NQO1 (NAD(P)H quinone dehydrogenase 1)
- NTRK2 (neurotrophic receptor tyrosine kinase 2)
- NUPR1 (nuclear protein 1, transcriptional regulator)
- OSBPL1A (oxysterol binding protein like 1A)
- PERP (p53 apoptosis effector related to PMP22)
- PHGDH (phosphoglycerate dehydrogenase)
- PLPP3 (phospholipid phosphatase 3)
- PNKP (polynucleotide kinase 3'-phosphatase)
- PNMA2 (PNMA family member 2)
- RCAN1 (regulator of calcineurin 1)
- SERPINB2 (serpin family B member 2)
- SERPINB5 (serpin family B member 5)
- SERPINE2 (serpin family E member 2)
- SIK1 (salt inducible kinase 1)
- SLC1A4 (solute carrier family 1 member 4)
- SLC7A11 (solute carrier family 7 member 11)
- STC2 (stanniocalcin 2)
- TFAP2B (transcription factor AP-2 beta)
- TIPARP (TCDD inducible poly(ADP-ribose) polymerase)
- TNFAIP6 (TNF alpha induced protein 6)
- TRIM16 (tripartite motif containing 16)
- TSC22D3 (TSC22 domain family member 3)
- TUFT1 (tuftelin 1)
- TXNRD1 (thioredoxin reductase 1)
- UGCG (UDP-glucose ceramide glucosyltransferase)

Decreased expression (11):
- PDLIM3 (PDZ and LIM domain 3)
- PRF1 (perforin 1)
- A2M (alpha-2-macroglobulin)
- ENDOD1 (endonuclease domain containing 1)
- CTSH (cathepsin H)
- SEMA4C (semaphorin 4C)
- EXOSC4 (exosome component 4)
- SOX4 (SRY-box transcription factor 4)
- C4BPA (complement component 4 binding protein alpha)
- ANOS1 (anosmin 1)
- HEY1 (hes related family bHLH transcription factor with YRPW motif 1)
